FOLR1
Homo sapiens, Enrichr library LINCS L1000 CRISPR KO Consensus Sigs

Set type: genes differentially expressed after knockdown, knockout, mutation or overexpression of the named gene
Resource: https://maayanlab.cloud/sigcom-lincs/#/Download

Up-regulated or higher (245):
MALL, DCN, ACP5, LCP1, ZNF589, SRPX, TFPI2, CADM1, GALC, GNAS, ABCG1, ADIPOQ, FOSB, AKR1C1, RNASET2, IRS2, LYPD3, CAV2, PMP22, TFRC, NR4A2, S100A10, MAGEA12, SYCP2, LPL,
DVL3, FERMT2, INPP4B, PLXNB2, SCUBE2, NXN, KRT17, ISG15, ANXA1, HSPA6, ZNF185, FRMD4B, IL6ST, CRCT1, XPNPEP1, ABCA1, CRISP3, ODC1, CSGALNACT1, IFI44L, S100P, JCHAIN, LEF1, SPARCL1, PIK3CD,
LCN2, AMIGO2, ALDH1A3, RRAGD, AGR2, PEG10, GPRC5A, RBP4, GSTM3, MOSPD1, DCLRE1C, ASNS, CHAC1, MYH10, TBX3, HSPA1A, TIMP3, KRT14, IL18, VWF, MAOB, COL7A1, WIPI1, CLEC2B, GDPD3,
RANBP9, MAL, STK10, PIEZO1, STAM, AADAC, MCL1, ZNF512B, BTG3, TNFRSF10B, WWTR1, FABP4, EDNRA, SEMA3C, MEIS2, SYNM, SELL, MAP1LC3B, VAMP8, VPS72, CRYAB, IFRD1, SIK1, IFI44, TUFT1,
CAV1, SLC7A5, PPP1R3C, FAS, ADH1B, CCN1, SFRP1, KLHL21, MAP4K4, PFKP, BST2, CHMP6, NID1, AKR1B1, GULP1, CHPT1, ID1, HSPB8, GEM, ANXA3, LYRM1, CASP10, CD36, ITIH5, CRISPLD2,
AKR1B10, RNF144A, ZEB1, NCOA1, VAMP7, MCUR1, LAMC2, GPNMB, IGSF3, JAK1, PMM2, SLC16A6, KLK11, TAB2, AMOTL2, SLC19A2, CSRP2, ATF3, PLK2, JTB, SNX10, MET, TGFB1, ECM2, ADCY7,
IRS1, YTHDF1, MAGEA6, AKR1C2, SCEL, FEZ2, SERPINB2, ADI1, EGFL6, EGR1, DIP2C, RBMS1, KLK10, RAPGEF2, FLNA, NR4A1, TRIB3, ZNF711, SNAP23, TSPAN13, IL1R1, HMOX1, ALDH2, VTCN1, TAX1BP3,
P2RY14, MARF1, KLK5, BEX4, SLPI, CFD, ULK1, BICC1, AKR1C3, LPAR6, COBLL1, STXBP2, GPX3, MN1, SORBS1, SVIL, CD55, NGRN, ID3, MX1, KYNU, TRIM29, CUX1, LMCD1, MMD,
TNFAIP1, PER3, MAF, CHST15, PDGFC, TGFBI, SCGB2A2, KRT18, PTP4A1, ADAMTS5, WDR26, CHRDL1, PALMD, RHOF, IL1RN, PLCXD1, LUM, NR0B1, DHRS2, QPRT, PLIN1, IFIT1, LMO4, IL13RA2, AVPI1,
MLLT11, RAB11FIP1, TATDN2, CDA, COL11A1, TFAP2C, COL15A1, PMAIP1, TM4SF1, KAT2B, GNG11, SERINC1, LAMB1, IFI27, ECM1, PERP, CITED2, IL6, ALOX5, ANGPTL2

Down-regulated or lower (243):
LGALS4, TOX3, MARCKSL1, ENPP4, F12, SCD5, TMEM38B, TRPM4, GAL, EMX2, PPBP, MED24, CYP27A1, CHGB, WEE1, HBS1L, CTNNAL1, ESR1, STEAP3, RGS10, ACYP2, MAOA, PRSS12, VEGFA, AMACR,
SYNJ2, KHDRBS3, DNPH1, CNR1, RET, APLP2, LYN, PTPRD, TKT, TFF3, ACAA2, ADAP1, TMPRSS4, NUP85, CLCA1, DCLK1, CERS6, PADI2, EREG, AOC1, KRT20, NFAT5, PRR7, BRD2, ASS1,
ICMT, CD81, NOX1, CLIC1, MT1E, FADS2, KRAS, SNAP25, PRUNE2, CD9, CALML4, PIPOX, TMEM123, ACSL5, HMGB3, PCSK1, FABP1, LRIG1, PPP2R2B, CD320, THBS1, TMEM176A, PTPRO, POLR2L, CLDN3,
SAP18, SDC2, TMEM231, SLC27A5, TMEM158, PLA2G2A, USP14, SUV39H1, TSPAN5, CDH3, L1TD1, UGT2B17, EPHB2, CHST2, POLR1D, LGR5, NFASC, SRPX2, TENM1, OLFM1, ZBTB38, NPTN, HYOU1, NTS, IMPDH2,
SATB2, PTX3, PLPP3, HNMT, PDIA4, DUT, CYP2A6, ENO2, ADORA2B, CXADR, GNA14, GLUL, MAPT, APMAP, RAB27A, ILK, LMNB2, SCG2, SPINK2, CLEC5A, SLC4A4, RAB40B, PTPRE, FGF9, FJX1,
UFL1, ADH1C, ELMO3, GABRP, RGS3, PARM1, ENC1, GPX2, ELP5, CHI3L1, CAMK2B, ARHGAP26, SPIN1, CRABP1, ENOPH1, CA9, DLK1, THAP10, STX3, ACOX2, CLEC11A, BCL2L14, SERPINI1, ENPP1, RNF43,
CCL4, FLOT1, CACNA2D2, DPEP1, FBN2, MMP9, CALCA, MS4A1, RAP2A, WFDC2, TXNDC9, NUDT11, PLAAT4, PCCA, SYT1, PACSIN3, UGT2B15, CDKN2A, NDUFA7, CHP1, MT1F, ADGRL1, OPHN1, DEFA5, RIMBP2,
PCSK1N, NFE2L3, CREB3L1, INSR, OLFM4, MLEC, LEFTY1, TTC38, BEX1, IKBKE, ABCB1, DDAH1, TOX, KIF1A, PCP4, SLC3A1, MYB, PCYOX1, KIAA0930, VSNL1, FAM3C, PPP1R13B, ASCL1, CXCL14, ATP2C2,
MUC5B, SLC26A3, ZNF22, TMEM176B, CDHR1, DIPK1A, GRIA2, PPIB, PRKDC, DTX4, SELENBP1, CKS2, PUF60, RNF128, GALNT11, HMG20B, HMGB1, ATP5MC2, CEACAM5, ICA1, NFKBIE, TXN, GTPBP8, ARHGAP22, MMP1,
CA2, MCF2L, LOXL1, GPR37, ASMTL, PLEKHJ1, INSM1, MPC2, CDC42EP3, BPIFA1, SERPINA1, GCA, MUC2, ACSM3, FCGBP, NT5E, PTPRN2, CDK2AP2
